Rifaximin_MIA PaCa-2
Homo sapiens, Harmonizome dataset Tahoe Therapeutics Tahoe 100M Perturbation Atlas

Rifaximin perturbation in MIA PaCa-2 cell line (Tahoe Therapeutics)

Set type: drug perturbation
Association: gene-drug perturbation associations by differential expression of gene following drug perturbation
Measurement: gene expression by RNA-seq

Increased expression (100):
DST, VIM, TP63, PSD3, GBE1, NFAT5, TMSB4X, CD44, HSP90B1, DLG1, AHNAK, SEMA3A, ESYT2, HLA-B, EHBP1, CANX, PGK1, SQSTM1, IMMP2L, EIF2AK2, IL1RAPL1, RASSF8, STAT1, TNS3, CADM2,
ERRFI1, MACF1, SP100, MYOF, ZDHHC14, TRIO, EFNA5, FMNL2, HNRNPA2B1, HSP90AB1, TTC3, RNF213, EPHA4, CSMD3, SEMA3C, P4HA1, HNRNPU, RIGI, EZR, OGA, RERE, KTN1, AGAP1, YEATS2, APP,
ZMYND8, MINDY2, HDAC9, RUNX1, DOCK11, DPYD, PTMA, SLK, PARP14, ADAM10, PTK2, TSC22D1, SET, DNAJC5, PDE10A, HERC4, ERO1A, EXOC4, DYNC1H1, EREG, ANKRD12, BIRC3, SPAG9, ANXA2, SLCO1B3,
GOLGB1, CMIP, CFAP299, EIF4G1, AKAP9, TRIM56, IFIH1, PYGL, TPT1, B2M, DNER, TM4SF1, HIVEP3, LPP, TXNIP, DPYSL2, GNGT1, ARHGAP5, PATJ, ZKSCAN1, LYST, TAS2R14, IFIT3, KCNMA1, BNIP3L

Decreased expression (100):
- GAPDH (glyceraldehyde-3-phosphate dehydrogenase)
- TMSB10 (thymosin beta 10)
- POTEF (POTE ankyrin domain family member F)
- MT2A (metallothionein 2A)
- ACTG1 (actin gamma 1)
- EGR1 (early growth response 1)
- LOC112694756 (uncharaterized LOC112694756)
- TXNRD1 (thioredoxin reductase 1)
- PHLDA1 (pleckstrin homology like domain family A member 1)
- RPL35A (ribosomal protein L35a)
- GARS1 (glycyl-tRNA synthetase 1)
- FTL (ferritin light chain)
- SLC38A2 (solute carrier family 38 member 2)
- TOP2A (DNA topoisomerase II alpha)
- HMGA1 (high mobility group AT-hook 1)
- TMEM41B (transmembrane protein 41B)
- EEF2 (eukaryotic translation elongation factor 2)
- CENPF (centromere protein F)
- BRWD1 (bromodomain and WD repeat domain containing 1)
- TSC22D2 (TSC22 domain family member 2)
- ARL6IP1 (ARL6 interacting reticulophagy regulator 1)
- GPRC5A (G protein-coupled receptor class C group 5 member A)
- QKI (QKI, KH domain containing RNA binding)
- PFN1 (profilin 1)
- RPL23 (ribosomal protein L23)
- ETNK1 (ethanolamine kinase 1)
- RTN4 (reticulon 4)
- PUM2 (pumilio RNA binding family member 2)
- RPS19 (ribosomal protein S19)
- ATXN2L (ataxin 2 like)
- PKM (pyruvate kinase M1/2)
- ZFAND3 (zinc finger AN1-type containing 3)
- TPI1 (triosephosphate isomerase 1)
- TENT2 (terminal nucleotidyltransferase 2)
- TNPO1 (transportin 1)
- IGF2BP2 (insulin like growth factor 2 mRNA binding protein 2)
- RPS2 (ribosomal protein S2)
- TMED5 (transmembrane p24 trafficking protein 5)
- OLA1 (Obg like ATPase 1)
- TOP1 (DNA topoisomerase I)
- ESCO1 (establishment of sister chromatid cohesion N-acetyltransferase 1)
- PNISR (PNN interacting serine and arginine rich protein)
- MAP1LC3B (microtubule associated protein 1 light chain 3 beta)
- RACK1 (receptor for activated C kinase 1)
- RPL5 (ribosomal protein L5)
- TAPBP (TAP binding protein)
- SHC1 (SHC adaptor protein 1)
- RPS8 (ribosomal protein S8)
- MARCHF6 (membrane associated ring-CH-type finger 6)
- DYRK1A (dual specificity tyrosine phosphorylation regulated kinase 1A)
- RPL8 (ribosomal protein L8)
- SLC20A1 (solute carrier family 20 member 1)
- RPS3 (ribosomal protein S3)
- CKAP2 (cytoskeleton associated protein 2)
- GNAS (GNAS complex locus)
- KIF18B (kinesin family member 18B)
- PER1 (period circadian regulator 1)
- CCNL1 (cyclin L1)
- UBE2G1 (ubiquitin conjugating enzyme E2 G1)
- ARID4B (AT-rich interaction domain 4B)
- RPL13A (ribosomal protein L13a)
- SPRY4 (sprouty RTK signaling antagonist 4)
- TNFRSF6B (TNF receptor superfamily member 6b)
- CELF1 (CUGBP Elav-like family member 1)
- POM121 (POM121 transmembrane nucleoporin)
- WDR43 (WD repeat domain 43)
- PTBP3 (polypyrimidine tract binding protein 3)
- KPNA2 (karyopherin subunit alpha 2)
- RPL28 (ribosomal protein L28)
- PTBP2 (polypyrimidine tract binding protein 2)
- RRM2 (ribonucleotide reductase regulatory subunit M2)
- ADAM17 (ADAM metallopeptidase domain 17)
- ARHGAP29 (Rho GTPase activating protein 29)
- RPS5 (ribosomal protein S5)
- FOSL1 (FOS like 1, AP-1 transcription factor subunit)
- SESN2 (sestrin 2)
- PDIA6 (protein disulfide isomerase family A member 6)
- ASTN2 (astrotactin 2)
- ENO2 (enolase 2)
- DIAPH3 (diaphanous related formin 3)
- RPS23 (ribosomal protein S23)
- PSME4 (proteasome activator subunit 4)
- GNB1 (G protein subunit beta 1)
- WAC (WW domain containing adaptor with coiled-coil)
- CKAP5 (cytoskeleton associated protein 5)
- SREK1 (splicing regulatory glutamic acid and lysine rich protein 1)
- EIF4A1 (eukaryotic translation initiation factor 4A1)
- PRPF8 (pre-mRNA processing factor 8)
- TNFRSF10B (TNF receptor superfamily member 10b)
- TM9SF3 (transmembrane 9 superfamily member 3)
- CNOT1 (CCR4-NOT transcription complex subunit 1)
- RNF38 (ring finger protein 38)
- SPRED2 (sprouty related EVH1 domain containing 2)
- PTBP1 (polypyrimidine tract binding protein 1)
- RHEB (Ras homolog, mTORC1 binding)
- ADNP (activity dependent neuroprotector homeobox)
- RPS15 (ribosomal protein S15)
- UCK2 (uridine-cytidine kinase 2)
- MTMR3 (myotubularin related protein 3)
- ATP5F1B (ATP synthase F1 subunit beta)
